Gene list: LJP006 LNCAP 3H-alvocidib-10
Species: Homo sapiens
Database: Enrichr library LINCS L1000 Chem Pert
Set type: genes differentially expressed after treatment with a drug or compound
Resource: https://clue.io/

Up-regulated or higher (46):
ALDH5A1, PODXL, HPGD, SERPINE2, WFDC2, ANO1, CD59, XAF1, PIR, ITGA3, HERC6, GALNT7, LTA4H, SEL1L3, SYK, SPARC, TGFB1I1, SELENOW, MAGEA3, GALNT6, HAPLN1, AEBP1, GNB5, ATP2B4, ISG15,
NME1, FOSB, F2R, RBP1, IFI6, HS2ST1, PLS3, COL9A3, DNAJC12, ABLIM1, PAM, NTS, LTBP1, FOLR1, ATP6V1A, BCHE, CARMIL1, CTTN, MAGEA6, GNPTAB, OSBPL10

Down-regulated or lower (131):
- CEBPB (CCAAT enhancer binding protein beta)
- JADE2 (jade family PHD finger 2)
- SOX9 (SRY-box transcription factor 9)
- CDCA4 (cell division cycle associated 4)
- SNAI2 (snail family transcriptional repressor 2)
- RND3 (Rho family GTPase 3)
- YKT6 (YKT6 vesicular SNARE protein)
- ARNT2 (aryl hydrocarbon receptor nuclear translocator 2)
- CD24 (CD24 molecule)
- DDIT3 (DNA damage inducible transcript 3)
- VEGFA (vascular endothelial growth factor A)
- BTG1 (BTG anti-proliferation factor 1)
- TOB2 (transducer of ERBB2, 2)
- CEBPD (CCAAT enhancer binding protein delta)
- JUN (Jun proto-oncogene, AP-1 transcription factor subunit)
- RYBP (RING1 and YY1 binding protein)
- TSC22D3 (TSC22 domain family member 3)
- NPTX2 (neuronal pentraxin 2)
- NGDN (neuroguidin)
- SMAD7 (SMAD family member 7)
- PLAGL2 (PLAG1 like zinc finger 2)
- KBTBD2 (kelch repeat and BTB domain containing 2)
- RBM15 (RNA binding motif protein 15)
- CDKN2AIP (CDKN2A interacting protein)
- EIF5 (eukaryotic translation initiation factor 5)
- IGKV4-1 (immunoglobulin kappa variable 4-1)
- SLC38A2 (solute carrier family 38 member 2)
- GTF2B (general transcription factor IIB)
- SOD2 (superoxide dismutase 2)
- SIK1 (salt inducible kinase 1)
- AUTS2 (activator of transcription and developmental regulator AUTS2)
- AHNAK (AHNAK nucleoprotein)
- FEM1B (fem-1 homolog B)
- DUSP5 (dual specificity phosphatase 5)
- PTGER4 (prostaglandin E receptor 4)
- BAG5 (BAG cochaperone 5)
- NEDD9 (neural precursor cell expressed, developmentally down-regulated 9)
- POGK (pogo transposable element derived with KRAB domain)
- ATF3 (activating transcription factor 3)
- TFAP2A (transcription factor AP-2 alpha)
- C14orf132 (chromosome 14 open reading frame 132)
- TBP (TATA-box binding protein)
- MED17 (mediator complex subunit 17)
- XBP1 (X-box binding protein 1)
- TUBA4A (tubulin alpha 4a)
- MS4A3 (membrane spanning 4-domains A3)
- GLUL (glutamate-ammonia ligase)
- CDKN1B (cyclin dependent kinase inhibitor 1B)
- GATA2 (GATA binding protein 2)
- CDK5R1 (cyclin dependent kinase 5 regulatory subunit 1)
- BCOR (BCL6 corepressor)
- SRC (SRC proto-oncogene, non-receptor tyrosine kinase)
- NFIL3 (nuclear factor, interleukin 3 regulated)
- ID2 (inhibitor of DNA binding 2)
- ADRB2 (adrenoceptor beta 2)
- IER2 (immediate early response 2)
- MCL1 (MCL1 apoptosis regulator, BCL2 family member)
- TGFBR3 (transforming growth factor beta receptor 3)
- BIRC3 (baculoviral IAP repeat containing 3)
- RHOB (ras homolog family member B)
- IFRD1 (interferon related developmental regulator 1)
- EFNA1 (ephrin A1)
- AURKA (aurora kinase A)
- PTPRO (protein tyrosine phosphatase receptor type O)
- ISG20L2 (interferon stimulated exonuclease gene 20 like 2)
- SERTAD2 (SERTA domain containing 2)
- ZFAND5 (zinc finger AN1-type containing 5)
- ADM (adrenomedullin)
- TIPARP (TCDD inducible poly(ADP-ribose) polymerase)
- NFKBIA (NFKB inhibitor alpha)
- DDIT4 (DNA damage inducible transcript 4)
- CDC25A (cell division cycle 25A)
- DNAJB9 (DnaJ heat shock protein family (Hsp40) member B9)
- HES1 (hes family bHLH transcription factor 1)
- EHF (ETS homologous factor)
- SERTAD3 (SERTA domain containing 3)
- N4BP2L2 (NEDD4 binding protein 2 like 2)
- BCL10 (BCL10 immune signaling adaptor)
- GAS1 (growth arrest specific 1)
- ZFP36L2 (ZFP36 like 2 zinc finger CCCH-type)
- MAFB (MAF bZIP transcription factor B)
- RCOR1 (REST corepressor 1)
- RAE1 (ribonucleic acid export 1)
- GPRC5A (G protein-coupled receptor class C group 5 member A)
- MYC (MYC proto-oncogene, bHLH transcription factor)
- MKNK2 (MAPK interacting serine/threonine kinase 2)
- IL1R1 (interleukin 1 receptor type 1)
- BASP1 (brain abundant membrane attached signal protein 1)
- SLC7A11 (solute carrier family 7 member 11)
- SYNE3 (spectrin repeat containing nuclear envelope family member 3)
- IER5 (immediate early response 5)
- S100P (S100 calcium binding protein P)
- KHDC4 (KH domain containing 4, pre-mRNA splicing factor)
- CDC42EP4 (CDC42 effector protein 4)
- TBX3 (T-box transcription factor 3)
- ZNF217 (zinc finger protein 217)
- ARID5B (AT-rich interaction domain 5B)
- DEPP1 (DEPP autophagy regulator 1)
- SLC19A2 (solute carrier family 19 member 2)
- GPATCH8 (G-patch domain containing 8)
- DUSP1 (dual specificity phosphatase 1)
- HERPUD1 (homocysteine inducible ER protein with ubiquitin like domain 1)
- ENPP2 (ectonucleotide pyrophosphatase/phosphodiesterase 2)
- ADNP (activity dependent neuroprotector homeobox)
- ETS2 (ETS proto-oncogene 2, transcription factor)
- ID1 (inhibitor of DNA binding 1)
- PMAIP1 (phorbol-12-myristate-13-acetate-induced protein 1)
- IGHM (immunoglobulin heavy constant mu)
- BHLHE40 (basic helix-loop-helix family member e40)
- KLF4 (KLF transcription factor 4)
- GRAMD2B (GRAM domain containing 2B)
- CRKL (CRK like proto-oncogene, adaptor protein)
- NET1 (neuroepithelial cell transforming 1)
- DNAJB1 (DnaJ heat shock protein family (Hsp40) member B1)
- APOLD1 (apolipoprotein L domain containing 1)
- MAT2A (methionine adenosyltransferase 2A)
- LRIF1 (ligand dependent nuclear receptor interacting factor 1)
- TXNIP (thioredoxin interacting protein)
- NRIP1 (nuclear receptor interacting protein 1)
- TFAP2C (transcription factor AP-2 gamma)
- CCNG2 (cyclin G2)
- CCNE2 (cyclin E2)
- SRGN (serglycin)
- VEZF1 (vascular endothelial zinc finger 1)
- WEE1 (WEE1 G2 checkpoint kinase)
- PER2 (period circadian regulator 2)
- KLF9 (KLF transcription factor 9)
- DKK1 (dickkopf Wnt signaling pathway inhibitor 1)
- CEBPG (CCAAT enhancer binding protein gamma)
- PLPP3 (phospholipid phosphatase 3)
- KAT6A (lysine acetyltransferase 6A)
